Organism: Homo sapiens
Source: Harmonizome dataset LINCS L1000 CMAP Signatures of Differentially Expressed Genes for Small Molecules
Set type: small molecule perturbation
Association: gene-small molecule associations by differential expression of gene following small molecule perturbation
Measurement: gene expression by L1000 assay

Increased expression (4):
- FOXG1 (forkhead box G1)
- SST (somatostatin)
- DDIT4 (DNA damage inducible transcript 4)
- PMAIP1 (phorbol-12-myristate-13-acetate-induced protein 1)

Decreased expression (9):
1060P11.3, ACVR1B, ADD3, COL5A2, EFNA1, GAS7, GNG11, KCNS3, SHROOM2

Gene list: BRD-K00944562_-666_A375_6.0_h_10.0_um
